Organism: Homo sapiens
Source: KnockTF
Method: differential expression after knockdown or knockout of a transcription factor or cofactor; direction is not given

Most changed genes, in the source's order (500):
C14orf39 DEPDC7 LOC100129620 H2BC1 ZNF417 UGT2B17 IL2 BMPER NCKAP5 HOTAIR CNPY1 LYSMD4 DEFB114 C5orf46 HOXA2 MSH4 TBX19 HCG9 VRTN SUSD5 PGBD1 IGSF21 ECRG4 SUCNR1 H2BC11
SOX30 SYNPR LY75 SORCS3 IL13RA2 CLRN3 CRCT1 ZNF750 DIO3 FIGLA FGG FNDC7 CCL8 HAPLN4 KHDC1L ASB11 C7orf57 SDR9C7 CAPN14 ELMOD3 ARHGAP36 IFI44L MLEC HPDL FCHO1
CRLF1 ANGPT2 NTNG2 SCG3 XIRP2 PTPRCAP MBL2 P2RX3 CD226 FLJ16779 ZNF804B CDH5 IRAK1BP1 ANKRD45 DMRT1 KCNA6 MTTP NOD2 GJA1 RPS8 IL22RA2 MAEL GUCY1B2 LOC100289473 FABP5
LRP2BP ENTREP2 ZNF749 DCST2 CSNK1A1P1 KDR LRCH2 DSG1 PHOX2B DKFZp434L192 ZNF165 CDH3 DEFB129 ALOX12 PLA2G1B MMP13 DRD3 ZNF732 MAGEB3 SEMG1 THEMIS ZNF574 F13B FOXE3 MYH6
ZNF80 GK3 CUBN ADH6 ANKS4B TSPYL6 COX8C BFSP2 TASL ASIP CIMAP1A PYHIN1 MYBPC2 CDKN2D CDRT15 TRAF2 B3GALT2 CSN1S1 RAB42 EYS MMP1 GPR18 POLM TMEM130 CDR1
H3C2 CST7 RAX LALBA TBX20 RBM20 LOC400891 STK31 GSTA3 GJB1 UCN2 DNM1 ZNF549 SLC26A6 CDX4 CFAP47 SPMAP1 CPA3 PNLIP ARL9 PDZD9 LOC284798 ANKS3 PRAMEF10 MAP1LC3C
PSTPIP1 NPPC CALCRL RBPJL CMTM8 SPMIP4 CLTCL1 DDX53 PDE6A DMRT3 HTR1E PDE1B ANGPT4 SH2D5 STRADB APRG1 ASGR1 IL7 TDRD6 RPRML LOC100294145 GYS2 IL26 RAPSN ANKRD1
PNCK FSHB GSC2 CD1B TRIM40 HOXD4 SLC6A1 SLN CRISP3 WNT8A GJB2 MYL7 STK11IP PCP2 SLC38A4 LYZL1 SSTR4 FCGR2B CXCL11 PLEKHA6 ZNF155 MIR17HG ATP6V1G3 ATP10D PPFIA4
LOC100129917 PCDHGA8 FBXL8 C16orf54 MGC16025 IPCEF1 FGF3 PDE6H PPP1R1A LYPD5 NXPH1 TMCO1 MDK NPBWR1 NAT8B CXCR4 PRAMEF11 GTF2A1L KCNA10 PALM3 CCDC54 SERPINA10 CPVL TSHR PCDHB9
TMEM179 IFITM1 IHH XIRP1 CSN1S2AP PRLHR PPEF2 IRGM PSD POU6F2 H1-9P DOCK2 SLC26A3 TLR7 TSPAN11 CSF2 SMR3A SFTA1P TSPY1 SSX2B NUDT9P1 SLC2A2 SPHKAP TMEM102 KCNA5
PNLIPRP3 MMRN1 NUF2 TAAR2 CCL21 C11orf96 NR2F1 LOC285419 PCDHGA3 CDH17 DIO1 COX7A1 FXYD4 BST2 ELOVL2 C16orf82 FLT3LG KRT81 NKX6-1 HAUS8 SERP1 GP9 PRM1 DAB2 TMEM38B
SERPINB12 HTR1A FOXL1 UPK1B ZNF613 OR7A17 SLITRK1 IMPG2 EDARADD ASB15 TNFRSF17 TTTY13 ZNF572 AR CYP2A7 PCYOX1 DYSF KLRC3 KRTAP13-1 TIMP2 MT1M DNAI3 GARIN1A EMX2 GUCA2A
CHST9 ZNF560 FLJ13224 ANKLE1 RPTN FKBP10 MEA1 MAGEC2 FZD2 SHISA3 DAZL NT5C1A ZNRF4 IL17B ZSWIM2 ZNF383 TGFB1I1 CHRM4 FAM47C KRT23 OCA2 ALOX5AP COXFA4L2 NPAS1 CAGE1
TRIM6 HCRTR1 TEX14 NOL4 CFAP126 ASTN1 LOC400940 NCF1 ISL1 NKX6-2 ESX1 DCAF4L2 MTCP1 FUT5 AMBN AANAT POU4F3 FAM66D LRRC4B SLC6A9 RRN3P2 SLC22A12 OASL ZNF658 EGR2
TIFAB RTN4RL2 PLPPR5 C5 DYDC1 TCIRG1 PF4 BCRP3 FBXW4P1 ANKRD23 DCAF12L1 LRRC36 TAS2R13 MOS THEM5 LINC01587 ALDH16A1 FSTL5 CDK5R2 MAP1LC3B2 INHBA NLRP9 SYT16 MMP15 OR8B2
ARID5A ZPBP2 CSTL1 REG1CP FAM187B DSCR10 BST1 PLEKHN1 GPRC6A DIRC3 CACHD1 CYP4Z2P LRP1B CCDC102B CNTN2 ARMC2 CLVS1 SGCZ C11orf16 TAS2R19 RNF217-AS1 SCG2 SKA1 ZNF296 SNAI2
HAR1A SLC39A11 BCAR4 FAM170A AIFM3 SEL1L2 OTOS RAD9B HPGDS TTPA CSF3 PCDHGB7 DPY19L1P1 CYP4X1 RAB3GAP2 RGS7BP DEPDC5 SOX8 RGL4 MAGEB1 KRT72 HAAO SNAI1 APLP2 MDFI
OR51E1 NEBL FAM170B RASGEF1A MRGPRF OR2K2 GPR183 ZYG11A KRT75 SH3BP1 PLA2G2A KIAA0087 GNGT1 SFTPD CST8 SCT HCG27 SCD5 RAVER2 LOC400548 SLFN11 HSF4 DUSP9 DNAAF8 PHOSPHO1
C8B TSGA10IP HBBP1 BTF3P11 UGT2B4 PCDHGC5 CDH12 SLCO5A1 MALL CD72 VGF ANKRD30A FZD9 CXCL9 RFTN1 F9 C3 LRP4 BAAT FYCO1 LRG1 CFAP161 NKAPL PRAM1 TYROBP
NEU2 DPH3P1 CROCCP3 PTGER2 GPR20 ID2B QPRT CENPM DEFA6 OR6B1 CYBRD1 PRAG1 PGC GSX2 DGCR6L ZCCHC13 GPR171 HEPACAM2 DIRAS3 COL9A3 SLC5A7 FAM24A MAN1A1 SOX21 P2RX5

Perturbed factor: AR (DataSet_03_005)
